Set: LY-294002-5213
Species: Homo sapiens
Database: Harmonizome dataset CMAP Signatures of Differentially Expressed Genes for Small Molecules
Set type: small molecule perturbation
Association: gene-small molecule associations by differential expression of gene following small molecule perturbation
Measurement: gene expression by microarray

Increased expression (98):
ABCC8 ACRV1 ADORA1 APBB2 ARHGAP33 ARHGEF17 ARTN ASIC1 ASPH ATN1 B3GNT4 BGLAP CDH2 CDH6 CDK20 CLGN COL1A1 CTBP2 DNAAF11 DNASE1L3 DOCK6 DOK5 DVL2 DYSF EDA
EFNB3 FCMR FGF2 FGFR1 FHL1 FLJ22184 GK GRIK1 GSPT1 GULP1 HECW1 HIPK2 HMOX1 HOXB2 HROB IL12RB1 INPP5J LIMK1 LINC00597 MAL MAP3K8 MARK4 ME1 MEG3 MFGE8
NFKBIB NLRX1 OMG PARP16 PAWR PCDH1 PCDHB13 PCSK6 PLAC4 POLL POU2F2 PPP5C PTHLH PTK6 RAI2 RBFOX1 RGS10 RGS12 RUNX1 RUSC2 SERPINF1 SH2D3A SH3GL3 SH3TC1 SIRT5
SLC1A4 SLC24A3 SMG7 SOS2 STAT2 STIM1 STOML1 SUGP1 TAF9B TIMP3 TM4SF1 TPMT TUBA3C TUBA4B TYRP1 UROD VIM WDTC1 WIPI2 ZNF419 ZNF783 ZSWIM1 ZW10

Decreased expression (98):
ACTL8, ALKBH4, ALPK1, AP4M1, ARMC7, ARPIN, ASPSCR1, ATAD5, BATF, BRAF, CCDC186, CCDC25, CDR2L, CFD, CHST8, CORO1A, CORT, DDIT3, DET1, DGCR11, DRC9, DSCAM, ENO2, ERN2, FBXL2,
FKBP10, FKBP5, GEMIN8, GFPT2, GNA13, GNB1L, GTF2I, GTF3C5, H2AC14, H3C8, H4C4, HOXA4, HP1BP3, HS3ST3A1, IFIT1, IRF2BP1, JUNB, KANSL1L, KIF13B, LMAN1, LRP5L, LY6D, MAGI1, MAMLD1, MECR,
MED9, METTL16, MYO1F, NEK11, NPIPB3, NPM3, PCDHA6, PDP1, PGP, PIN1, PLCG2, PLEKHA2, PLEKHB1, POMT2, PPT2, PTDSS2, QPCTL, RAB17, RAB5C, RAB8B, RBL1, RNF126P1, RNF2, RNPEPL1, ROM1,
RPGR, RPGRIP1L, SCGB2A2, SIX1, SLC16A10, SLC25A28, SLC35F5, SLIT2, SOX12, STARD5, SUPT3H, TAB1, TAF15, THOP1, TMEM39B, TNS2, TRMT13, TRNAU1AP, TRPV1, USP20, VEGFC, ZNF446, ZNF747
